Organism: Mus musculus (genes given as human orthologs)
Source: Harmonizome dataset RummaGEO Gene Perturbation Signatures
Set type: gene perturbation
Association: gene-gene perturbation associations by differential expression of genes across RNA-seq samples from NCBI GEO
Measurement: gene expression by RNA-seq

Increased expression (17):
- CHIC1 (cysteine rich hydrophobic domain 1)
- DMRTA1 (DMRT like family A1)
- DNTT (DNA nucleotidylexotransferase)
- EIF2S3 (eukaryotic translation initiation factor 2 subunit gamma)
- EVC2 (EvC ciliary complex subunit 2)
- FAM50B (family with sequence similarity 50 member B)
- IL40 (interleukin 40)
- KLHL13 (kelch like family member 13)
- NCKAP1 (NCK associated protein 1)
- NIPAL1 (NIPA like domain containing 1)
- NT5E (5'-nucleotidase ecto)
- NTRK2 (neurotrophic receptor tyrosine kinase 2)
- OR14J1 (olfactory receptor family 14 subfamily J member 1)
- RCAN2 (regulator of calcineurin 2)
- SORBS3 (sorbin and SH3 domain containing 3)
- ST3GAL6 (ST3 beta-galactoside alpha-2,3-sialyltransferase 6)
- SYCP1 (synaptonemal complex protein 1)

Decreased expression (38):
OMD SLC9A6 FITM1 PET117 C6 CHPT1 GAL3ST1 SCARA5 MTNR1A SLC25A33 FITM2 SLC35D1 STAT5A CYP2U1 CLSTN3 TTC39C OLIG1 NALF2 ABHD17B NUCKS1 TDRP TRIP4 TTC19 ERMP1 IBTK
VNN1 CIDEC SH3BGRL2 PITX3 GDE1 DIO1 MARCHF8 PGAP6 NLRP12 CIDEA CHST4 ABCG2 CFD

Set: GSE200352_11_v_0_pparg_mouse
n c liver gender male control mouse diet high fat (18 weeks) followed 16 weeks cholestrol fructose disease state non alcoholic steatohepatitis vs f n ko liver gender female hepatocyte specfic ppargamma 16 weeks high fat diet (18 weeks) followed cholestrol fructose disease state non alcoholic steatohepatitis (RummaGEO, )
Study: GSE200352
Link: https://rummageo.com/term-search?q=GSE200352
